Organism: Mus musculus
Source: Enrichr library RNAseq Automatic GEO Signatures Mouse
Set type: genes differentially expressed between conditions of a GEO RNA-seq study

Up-regulated or higher (250):
Tuba1c Fbxl7 Hspa1a Slc12a5 Adgra2 Dio3 Grip2 Sowahd Hspa2 Map1s Galnt2 Slc25a21 Mgp Rpl15-ps2 Fam167b N4bp1 Eef1akmt3 C1qtnf6 C130050O18Rik Ppl AK010878 B3gnt8 Srf Tubb5 Orm2
Pgd Pgp Prex1 Klf16 Glis1 Ttll12 Prrt2 Susd4 Rpl3 Slc38a3 Cilp2 Ptpru Cd300lg Ccm2l Eno1b Get1 S100a6 Rptor Tkt Sh2d3c Slc66a2 Gnaz Aimp2 Sap18 Plec
Oxct2a Galr2 Zfp13 Samd4b Pate12 Tm4sf1 Gm15429 Cars2 Pcdhga12 Cd177 Tppp3 Nos1ap Xlr3c Aatk Syt9 Clcn6 Pagr1a Islr2 Oasl1 Gpatch11 Mov10l1 Cyb5r3 Klhl29 Gm10406 Coro1c
Irak4 Nhp2 Myh13 Scarf1 Rasip1 Dysf Adcy4 Pcdhgc5 Iqsec3 Pkig Hsp25-ps1 Draxin Pcolce2 Gm11847 Gngt2 Cad Slc25a48 Atp5mc2 Ptx3 Smpdl3b Marcksl1 Slc29a2 Arap3 Zfp467 Azin2
Selenoh Sec61b Palld Naa11 Itga9 Rps21 Rusc2 Tmed2b Zdhhc18 2810408A11Rik Dnajb2 Timm13 Fads6 Dync1i1 Smad6 Stox1 Lrrc27 Cep131 Hspa1b Gm5458 Crispld2 Midn Pycr1 Nod1 Slco2a1
RP23-325D10.3 Ighg1 Chrdl2 Lamtor3l Tnnt2 Ppp1r16b Ldlr Pnpla2 Ntn1 Ifitm3 Arap1 Fam43a Map1b Cbx4 Zdhhc12 Dbn1 Tubb6 Notch4 Gstp2 Dnah10 Rtn4r Sdc3 Pate11 Fasn Id3
Nt5dc2 Pecam1 Igf1r Prdm8 Galt Acot7 Gm7993 Gm19345 Cldn3 Nherf2 Ppfia3 Gap43 Masp2 Ddit4 Tubb3 Gm14822 Rab3c Dusp2 Banp Shank3 Sbno2 Rhob Sh2b2 Gdpd3 Pcdhgb1
Tmem158 Rpl15-ps6 Gm4294 Slc19a1 Gmppb Tmem151a Or55b4 Atp13a2 N4bp3 P2ry2 Adgrl3 Osbpl10 Gdpd5 Nlgn2 Abca2 Zyx Mx2 Gm3375 Ncdn Ccnb2-ps Rplp0 Paqr4 Wipf2 1700010I14Rik Elf5
Gm10052 Atp6v0c Celsr1 Sfn Lrrc8a Gchfr Ywhag Rtl8a Cplx2 Fscn1 Arf3 Scn8a Ggact Vash1 Prr5 Gm17709 Arpc1b Wscd1 Dusp7 Def6 Phlpp1 Lonp1 Tgm2 Thop1 Por
Ism2 Dll4 Srebf2 Niban2 Irf7 Nppc Fads2 Abhd6 Ccdc85c Rpl37 Scarf2 Rpl36a Atn1 Fam110d Sod2 Lmf1 Gzma Rpl12 Sncg Pcdhb17 Sack1h Chst2 Myc Acvrl1 Cdsn

Down-regulated or lower (250):
Sox6, Lum, Ppp1r14c, Ahsg, Pdzd2, Ckmt1, Prl8a6, Hkdc1, Krt20, Hpx, Usp51, Nynrin, Fam13a, Tubal3, Wdr31, Coch, Clmn, C3, Sema4a, Hbb-bs, Creb5, Muc13, Kif15, Inhca, Foxa3,
Itih2, Unc5cl, Slc27a2, Nrep, Agt, Epb42, Tceal9, Proz, Serpind1, Atp8a2, Elapor1, Depp1, Ccdc80, F2, Dqx1, Pip5k1b, Clca1, Cdc50b, Guca2b, Serpina1b, Slc39a5, Gata4, Saa4, Lars2, Tent5c,
Gm3095, Noct, Xlr5a, Kng1, Mmp7, Ncoa4-ps, Thrb, Speer4d, Pcsk9, Hgfac, Kel, Gsta3, Tmem38b, Angptl3, Igfals, Itih3, Prl8a8, Cdk5rap1, Prap1, Nexn, Trpv6, Cd59a, Psrc1, Olfml1, Ces2b,
Hmgcs2, Slc13a3, Cfi, Gys2, Tex14, Serpinb1a, Fmo4, Dcn, Afp, Igfbp1, Mreg, Serpina1e, Cd24a, Kdm5d, Igsf1, Osbpl6, Slc39a4, Ftcd, Pigr, Trf, Ccdc170, Col9a3, Gm20708, Gm5590, Maob,
Alcam, Tnc, Serpina1c, Trim5, Dync2h1, Eya1, Ypel4, Col11a1, Klk1, Sorl1, Dnajc6, Col2a1, Gm13135, Vtn, Acsm1, Aplp1, GM9864, Klf14, Apoc1, Pla2r1, Tmprss4, Fcgrt, Plg, Fgfr4, Tmem26,
Slc26a1, Rnase2a, Fmod, Col14a1, Cyp2c68, Slco1b2, Bmper, Napsa, Fgb, Epha7, Ephx2, Glyctk, Nopchap1, Fbp2, 5730507C01Rik, Serpina1d, Edn2, Tmem253, Col4a3, Siae, Pkhd1l1, Veph1, Ccr1, Alb, Slc16a7,
Pls1, Npl, Gkn2, Steap4, Prph, Xlr4a, Slc5a1, Itih1, Kcnh1, Irf6, Cep112, Serpina1a, Palm3, Ttn, Ebf4, Eps8l3, Timd2, S100g, Eci3, Syt14, Akr1b7, Clrn3, Heph, Trpc5os, Fcrl6,
Itih4, Ugt3a2, Klk4, Naip6, Bhmt, Hbb-bh1, Spns2, Fmo1, Gc, Lcn2, Misp, Gm15091, Zfp7, Whrn, Gpc3, Entpd8, Tm9sf5, Asprv1, Slc38a6, Prl2c1, Cercam, Aqp8, Setbp1, Clec2h, Mttp,
Pdzk1, Tmt1b, Enpp1, C9, Fras1, Cuzd1, Grb7, Itgb8, Pepf, Tfpi2, Fxyd6, Cts6, Lysmd4, Lnp1, Tgif1, Gata6, Haao, Adamts13, Cyp2c23, Lrp2, Havcr1, Ambp, Cpn1, Cemip, Col9a2,
Greb1l, Hoga1, Dmrtc1a, Gltpd2, Rbm46, Pklr, Rab7b, Enpep, GM20425, Rbp2, Serpina10, Akap19, Emp2, Lipc, Bmf, Gm14760, Ang2, Ccl28, Tbx20, Tox, Hgd, Pcbd1, Slc22a6, Dio2, Acox2

Gene list: N6-Methyladenine Antagonizes Satb1 Early GSE126227 1
Study: GSE126227
